Gene set: Genes Up-Regulated In Expression In Cortex Of 11 Mon BACHD-deltaN17 HD Mice GSE64386
Species: Mus musculus
Database: Enrichr library HDSigDB Mouse 2021
Study: GSE64386
Set type: gene signatures collected for Huntington's disease research
Resource: https://www.hdinhd.org/

Genes (1178):
Arhgap6, Lrrc1, Scrn1, Nipsnap1, Xrcc2, Tmpo, Degs1l, Fam3a, Aldh8a1, Dydc2, Ppil3, Dxo, Rps15a, Gja10, Tagap, Napsa, Cnppd1, Sav1, Echdc2, Lrig3, Eif4e3, Poglut2, Acbd3, Swt1, Tmem237,
Ahctf1, Gdi1, Slc25a5, Ccdc85a, Nubp1, Rrm2b, Cybrd1, Srxn1, Cimap1d, Fabp6, Sumf2, Rps16, Gab3, Avpr1a, Rps17, Rtp1, Rpl24, Vrk1, Ldah, Ube2l3, Tfap2a, Pfdn4, Ippk, Tmem59, Polr3b,
Kdm4a, Clcc1, Senp7, Arih1, Ttc39c, Xrn2, Gpr180, Magi1, C1qtnf3, Cpne6, Iqcb1, Hoxb7, Slc38a9, Ide, Selenop, Ube2j2, Ggn, Rit2, Cwf19l2, Zfp2, Clcn3, Rnf170, Snx24, Rftn1, Syngr3,
Eif3h, Plin5, Prdx4, Nagk, Dnaaf2, Prkdc, Vps36, Cdkl2, Ostc, Scai, Avp, Ss18l1, Chchd1, Cept1, Kank4, Mrps25, Ercc3, Ctdp1, Ccdc66, Rhou, Nrip3, Ppp1r35, Cops2, Mtmr1, Nedd1,
Zbtb9, Skp2, Tmem130, Fchsd2, Nemp2, Nap1l1, Enpp6, Trub2, C2, Wdr6, Dnajc11, Nfkbid, Ube2i, Psma4, Tap2, Arhgdig, Mier1, Fhl1, Smarca1, Emilin3, Cdca4, Pias1, Fam50a, Nae1, Raver1,
Cldn23, Ufsp1, Mdfic, Zfp37, Ints9, Txlng, Ctsz, Xrcc5, Luc7l3, Hypk, Gpn3, Foxf1, Dpysl2, Prelid3a, Mcmbp, Serinc1, Lmo3, Tipin, Gorasp2, Tacr2, Msantd4, Samd9l, Hook2, Rpl30, Wars2,
Trmt2b, Ifit2, Cmtr2, Aldh3a2, Pp2d1, Akap9, Nudt4, Glo1, Sumo2, Taf12, Dis3l, Msrb2, Dbt, Nfrkb, Hoxd4, Wt1, Aip, Rnf19a, Jakmip1, Pds5b, Maff, Apod, Gdap1, Mak16, Fkbp14,
Nfkb1, Olfml2b, Gtpbp8, Map1b, Nme7, Akr1a1, Chfr, F2r, Rab33b, Rpp25l, Brms1l, Cct8, Clock, Mapk9, Csnk1d, Vdac3, Glra2, Jmjd6, Zhx1, Ddit4, Gins3, Tgs1, Tmed4, Saxo6, Asf1a,
Ing3, Rtl8a, Hspb3, Rpl7a, Rnf14, Hmgcl, Psmc2, Dgka, Mindy1, Map2k7, Hmgcs2, Mmp3, Ssr4, Xcl1, Nup54, Myzap, Ch25h, Tmx4, Ctf1, Calu, Dynlt2b, Krcc1, Nudt16l1, Otud7b, Fcho2,
Slc37a3, Ankrd39, Golga4, Casp2, Usb1, Pcolce2, Odf2l, Pnn, Abcd3, Cdk2ap2, Fbxo3, Nfyc, Kin, Cpne8, Gdf9, Tpmt, Peg3, Asns, Prpf40a, Arhgap1, Cert1, Ilk, Sorbs1, Cul3, Cdc45,
Smad2, Kmt5a, Fgf1, Tmc7, Maco1, Impact, Vax2, Pank1, Dhrs1, Pigh, Slc25a36, Mff, Tulp4, Senp1, Tpm3, Adamts2, Ctu1, Dennd6b, Ipmk, Rnf8, Anapc16, Slc7a3, Nfya, Aida, Msh6,
Prmt7, Rnf220, Grb14, Trub1, Casp9, Synj2bp, Isy1, Trim33, Pitx2, Ino80c, Fkbp9, Prmt2, Adrm1, Ntsr1, Mrps11, Fnip1, Srsf5, Barx1, Pip4p1, Slc2a1, Bfsp1, Mrps6, Bub3, Csf1, Slc25a20,
Ppat, Slc38a2, Nipbl, Plod3, Kazald1, Zmynd11, Ppl, Tead3, Faf1, Brcc3, Spdl1, Tmem72, Ndufa1, Capn7, Twsg1, Ip6k1, Itsn2, Tmem63c, Tbc1d9, Zdhhc16, Ccn2, Itpkc, Nucleolin, Rspo3, Bag3,
Qpct, Dlx2, Taf15, Cbfb, Phf6, Cog6, Ube2f, Dcp1a, Zc4h2, Kbtbd7, Brd2, Pcdhgb7, Skap2, Mrps35, Cbx2, Chtf18, Ptpn7, Rev3l, Itih4, Galnt13, Enpp5, Gng4, Eif1b, Fas, Tmem117,
Ppm1f, Ncdn, Rpl22, Zw10, Ik, Pdcd2, Gkap1, Nkap, Kif1a, Rab28, Pkp2, Snrpb, Ikzf2, Wdr76, Cyb5r3, Vps54, Tbca, Plpp2, Rbak, Emc10, Smarce1, Eml3, Ash2l, Mon1a, Ebpl,
Asb3, Ddrgk1, Angpt1, Tube1, Ddx5, Kmt5b, Hspb8, Dync1i2, Sparc, Iapp, Psmb7, Alkbh5, Smim26, Als2, Hoxd8, Atg5, Nxn, Ppm1b, Med30, Hacd3, Klhl9, Kcnrg, Phactr4, Ppp2r1a, Pacs2,
Sphk2, Manba, Snx17, Tmem82, Ar, Nfkbia, Hsp90ab1, Maneal, Tomm34, Hnrnpk, Cybc1, Tmie, Sec61a2, Pabpc1, Hnrnpc, Cyth3, Gpx4, Ythdf2, Nek3, Hdhd3, Cstf3, Slc35f1, Ttc3, Pkd2, Meis1,
Etfa, Mrps5, Vps28, Uhrf2, Leo1, Donson, Cib2, Lca5, Usp54, Anln, Abcb10, Trim56, Ap2s1, Ecrg4, Parl, Slc30a5, Zmym3, Serping1, Fnta, Dyrk1b, Ranbp6, Ucn, Foxd1, Gpx1, Dhx36,
Map2k6, Selenoo, Rpl23, Mis12, Prpf3, Pxn, Vps41, Emc1, Rnasek, Hspa8, Dcaf10, Tamm41, Pigc, Cpsf7, Ech1, Twist1, Rbm4b, Anxa2, Mta2, Hnrnpul1, Hspb6, Acadvl, Itm2b, Pja1, Plcxd1,
Rps6, Ncoa1, Pibf1, Rad9a, Rictor, Zfpm2, Fgf22, Osbpl9, Trpc1, Ndst1, Ankrd12, Rom1, Maml2, Fbxl3, Nemf, Cd70, Ahdc1, Hspa2, Gspt2, Tatdn2, Zyg11b, Socs6, Ascc2, Copz2, Vps35l,
Lipi, Sec22a, Otulin, Fbxo38, Usp3, Foxred1, Fubp3, Rpa2, Fbxl12, Vamp7, Lin54, Mboat2, Crnkl1, Hif1a, Ahnak, Surf1, Suv39h1, Klhl7, Maob, Mgst1, Mogat2, Srp9, Bgn, Elapor2, Cd80,
Tcf7l2, Cbx7, Mapk8ip3, Gprasp1, Slc25a17, Xpa, Srprb, Pcsk7, Pde4a, Arl14ep, Pfkp, Sncg, Taf9b, Tax1bp3, Ttc17, Plin4, Clta, Prdm10, Nxph4, Ncoa4, Ctps2, Ndufc1, Tbx3, Rragb, Slc25a38,
Zcchc12, Hat1, Rab24, Pafah1b3, Hcar2, Vsx2, Elavl2, Rps6kb1, Ipp, Ap4s1, Sumo1, Plrg1, Nhsl1, Rasgrf1, Usp45, Smoc1, Aldh1l2, Kdm4c, Ciapin1, Ppp1r13b, Brix1, Uevld, Suclg1, Uqcrc2, Arl4a,
Zfp62, Hspa9, Ccs, Eipr1, Tubgcp5, Macrod1, Rdm1, Mok, Rab3gap1, Tex10, Katnbl1, Atp10d, Calr3, Seh1l, Relt, Polrmt, Rap1gds1, Rrm1, Mrpl37, Pkia, Polr1d, Mast1, Dlx5, Galnt10, En2,
Ggact, Cacnb4, Zdhhc17, Fem1c, Slc9d1, Stambpl1, Usp19, Map4, Armc9, Rnf167, Mycl, Plagl2, Fbl, Rps13, Umod, Ssbp2, Tal1, Mri1, Rrp36, Ankfy1, Paxbp1, Tra2a, Robo1, Ldoc1, Rbbp5,
Metap1d, Slirp, Tdrd3, Efr3a, Grpel2, Calcoco1, Sim2, Cmss1, Synpo2l, Ercc5, Elmo1, Psme1, Mgrn1, Ext2, Adh5, Krr1, Ifi35, Igdcc3, Gpc3, Dnajc12, Emd, Rem2, Hnrnpm, Pptc7, Pxdc1,
Herpud1, Sharpin, Phospho2, Tdrd7, Hsd3b7, Cggbp1, Vwc2l, Wrap73, Rpa1, Sgk1, Mrps31, Rab3ip, Ndrg1, Hps6, Syap1, Cp, Capn2, Psmb3, Eri2, Fahd2a, Rngtt, Acer2, Rnpep, Nfatc2ip, Ndufc2,
Shox2, Dido1, Stc1, Gemin6, Spin4, Sult1a1, Tor1b, Etfdh, Ahsa1, Emilin2, Mid2, Mrpl49, Pcdhga9, Metap1, Acot7, Crybb3, Rab11b, Slc5a6, Pex19, Ap4m1, Flot1, Eno1b, Olfml2a, Depp1, Bloc1s4,
Ifng, Nup133, Klhl2, Commd1, Rabac1, Sri, Amigo2, Igf2bp3, Fundc1, Psmd7, Snip1, Akt3, Abcf2, Cyb5r1, Myl6b, Trabd, Mta3, Mfsd11, Mkln1, Ppm1d, Cd14, Alg5, Hoxd9, Hilpda, Apeh,
Cfap97, Fbxl14, Ermp1, Ptprs, Vkorc1, Khnyn, Zfas1, Ino80b, Ifngr1, Hoxb5, Srsf6, Rpf1, Spock2, Rpl7l1, Stau2, Socs2, Ifit3, Pi4k2b, Palld, Slc35a5, Kansl2, Cxxc1, Cul4b, Timp3, Maf1,
Rab9b, Armc8, Pi4kb, Cbx8, Rnasel, Copg1, Ift38, E2f6, Aph1b, Pla2g12a, Anxa3, Dnaja4, Pcyt1a, Xrcc6, Prpf38b, Ebi3, Tfap2b, Oprl1, Drap1, Dbr1, Tmem19, Qrsl1, Pheta1, Rbm28, Adnp,
Thyn1, Glt8d1, Cdc5lrt1, Cox18, Spcs1, Bscl2, Azi2, Znrf2, Gnas, Etaa1, Zbtb39, Topors, Agps, Hlx, Nfs1, Tsr2, Ivns1abp, Bcl2l13, Nt5c2, Marchf7, Dhrs7, Synpr, Ppp1r14c, Cbr1, Snrpn,
Trit1, Tnrc6a, Gclm, Enam, Ints13, Cd82, Surf2, Rit1, Rabggtb, Rsrc1, Rbm15, Sec24b, Pde6d, Cct6a, Ubl5, Hnrnpa1, Dlx1, Mterf3, Hinfp, Sec22b, Wiz, Tex9, Mef2a, Phf2, Aak1,
Uhmk1, Klhl12, Anxa4, Chuk, Ppa2, Sphkap, Coro1c, Sec23b, Kdm1b, Gtpbp1, Dapk2, Rin2, Cidea, Has1, Ubqln1, Ate1, Nmbr, Npm3, Ddx52, Pnpla2, Usp39, Samd14, Cadps, Luc7l2, Abca7,
Cops4, Bud13, Itga3, Crls1, Tceanc2, Adipor1, Peli1, Atp6ap2, Rdh14, Hectd3, Haus2, Gabrg1, Igfl3, Has2, Naa16, Scrn2, Bmi1, Rap2c, Fmo1, Rnf216, Ncbp3, Ddx25, Msx1, Capza2, Slk,
Eif4a2, Anxa5, Uba1, Rbm26, Thap11, Chm, Zcchc14, Ezh1, Ubr5, Map2k5, Snx2, Prkd3, Relch, Ankle2, Trpt1, Nyap1, Tmem255a, Lysmd1, Mapt, Mdm4, Ilf3, Epc2, Carhsp1, Cldn18, Ppp1r3f,
Abhd14b, Hbp1, Ociad2, Pcnx4, Fbln1, Ublcp1, Tmem126a, Kif1b, Tppp3, Maml1, Endod1, Esco1, Psmd10, Gca, Fam76b, Ddx54, Ccdc47, Mtus1, Lrrc49, Vezf1, Cgrrf1, Nxt2, Hnrnph1, Bex6, Aspdh,
Psma2, Shc1, Mfn1, Tchp, Onecut2, Ptpdc1, Cep120, Mfap3, Ptpn12, Slain2, Ppp4r3a, Ostm1, Pml, Taf5, Gfer, Polr2d, Rai14, Hmgxb4, Rai1, Rprm, Ankrd13a, Sap30, Tmsb4x, Smu1, Plek2,
Ocrl, Akr1b7, Tceal1, Vwf, Ube2e3, Ntn3, Slc44a2, Gsk3a, Med19, Cyb5d1, Adi1, Setd6, Slc19a2, Tgm2, Pcgf1, Bbs4, Abcc5, Mdn1, Purg, Dnajc4, Antkmt, Patl1, Git2, Zc3hc1, Gpr108,
Slc4a2, Acy3, Irx2, Rbpj, Tmem9, Etnppl, Cul4a, Aatf, Itgae, Usp29, Ccdc77, Slc35a1, Gata2, Ccdc136, Usf3, Dyrk3, Kif2a, Coq6, Sgcb, Med20, Pxylp1, Rasa1, Rnf11, Zcchc8, Rsrc2,
Ccnl1, Bicdl2, Pcgf5, Rcan3, Helb, Tbx2, Cytl1, Bbs9, Ist1, Polr3k, Ccdc120, Sostdc1, Slc39a6, Dmrt3, Itih5, Apaf1, Nod1, Got1, Gstm7, N4bp2l1, Cd99l2, Rps8, Slc24a2, Ptpro, Dbndd1,
Zmym1, Sarnp, Zcchc3, Vim, Psma5, Rbms2, Khdc4, Dnm1, Tbc1d15, Hoxc9, Cibar1, Atxn3, Lhx4, Aggf1, Wtip, Mobp, Osmr, Utp25, Rab22a, Snx10, Snx14, Grn, Amd1, Adprm, Sephs1,
Myd88, Wdr75, Gabarap, Ralbp1, Slc6a15, Timp2, Cers2, Tapt1, Pou4f1, Bdh2, Pmm2, Ndufb6, Mtdh, Chd8, Dync1i1, Vit, Styx, Prelid3b, Usp9x, Mau2, Ppp2r2d, Tpx2, Cemip2, Six1, Mecr,
Hoxa7, H4c6, Tmem151b, Inpp5e, Tmed8, Aff1, Mrpl16, Kdm3a, Pomt1, Tmem43, Polk, Chmp7, Dhx15, Akap12, Cct3, Stk36, Uqcc1, Lamp2, Uba2, Eif2ak2, Ddx17, Specc1l, Rnf103, Hoxc10, Gpx8,
Cenpl, Eola1, Itgb4, Kbtbd2, Usp11, Fam53c, Atad1, Zic3, Eif2a, Aimp1, Txndc11, Ids, Ppp6c, Myg1, Snx8, Cdc37l1, Crlf3, Mtg1, Angpt2, Rplp0, Flcn, Bcl2l1, Smad5, Pld5, Pde4dip,
Pcdhb15, Psip1, Tnpo1, Bex1, Mthfsd, Nr2f2, G3bp2, Srsf1, Rtraf, Crebl2, Trappc3, Atg2b, Ccdc126, Mns1, Islr2, Armh3, Tnfrsf11b, Mapda, Anxa1, Rab43, Umps, Irf2bp1, Pex11a, Rab29, C4b,
Gbx2, Naca, Lgals8, Fkbp5, Zfp30, Bnip2, Pbdc1, Prkx, Ergic3, Ifi27l2b, Htr1f, Zmpste24, Hoxc6, Tro, Ddx47, Zfhx3, Fbxl5, Utp6, Trim36, Galk1, Hexim1, Nqo2, Zfx, Fech, Ss18,
Sik3, Hap1, Get4
